# MTOR CPC006 PC3 24H:BRD-A62025033-001-01-8:10

Organism: Homo sapiens
Source: KEA3, L1000FWD kinase drug targets library
Content: genes that change under drugs that target the kinase (L1000)

Genes (461):
PEX3, CRKL, HBEGF, STAR, NUDT15, TNFAIP6, CRYAB, LCP1, PEG10, MCOLN1, GRIA2, AGFG1, ACSL3, ASNS, DKK1, VKORC1, DNAJC7, SRP72, BEX1, RPL27A, GARS1, PLA2G2A, COX5B, SH3GLB2, HAL,
FMO2, PSG5, IDH3A, ANO1, DNAJC2, IGFBP4, REEP5, AUTS2, CXCL8, GPI, SRSF6, LGALS3, NDUFA9, GAS6, LAMP2, GATAD2A, CXCL9, SERP1, HMGCS1, CCN2, PSMC2, SUCLA2, PIK3R1, PKM, PSPH,
CD44, LDOC1, GPX1, CPE, TRMT112, MINPP1, HYOU1, DHCR7, IGFBP5, CD59, VCAN, NONO, PRDX2, ALDOA, CCND1, ATP6V0E2, CST1, ID1, SORD, SH3BGRL, IGF2BP3, BASP1, SEC23B, SMAD3, CLIC4,
TPSB2, MME, ADGRL3, ELK3, SWAP70, MAN1C1, DHRS7, AGT, INSIG1, PRAME, S100A2, TAF9B, ANOS1, GRN, IRF9, ITGB4, SOX9, BEX3, PLTP, CAMK2N1, RPL38, ALDOC, FZD2, FKBP11, GPR183,
DDIT4, DHRS3, CTPS1, MRPL39, C1QB, PFN2, ATP1B3, TSPAN15, TM4SF1, ST6GALNAC5, LRIG1, THBS1, CCT2, DIRAS3, BHLHE40, MRPS16, ACTG2, TTC3, IL13RA2, MAFF, RPS11, ORC5, ODC1, COPS7A, GNG11,
PRKAR1A, TPM2, AMD1, ADAMTS1, ABCB1, DDX17, CKB, EZR, PLPP2, DNAJB9, EEF1D, GSTP1, SERPINE1, NDRG1, TPM1, MAN1A1, AMOTL2, SPATA20, PCBP2, LYPD1, NAMPT, IARS2, ABCC3, HCLS1, HIGD1A,
TRAM1, EGLN3, MKNK2, DBI, DUSP4, PTN, CD24, MARS1, AGTR1, TUBB, CCNG2, HMGA2, OXTR, SRC, CSRP1, DMXL2, SLC39A8, CXCL10, OGT, CCND2, ENO2, PUS7, MX2, PI3, ABCF2,
ZC3H15, CXCL13, ELL2, PRRC2C, CLEC11A, CD8A, PLA2G4A, TRIM2, TARS1, AFG3L2, ALDH1A3, PGK1, BUD31, SCRN1, NET1, TPBG, SDC3, JUN, SEPTIN10, RAB20, CRIM1, AEBP1, SLC2A3, MYBL1, KCNS3,
PRSS23, EPRS1, ABHD6, HSPA8, SNRPE, CHMP4A, S100A4, FABP4, STK26, HIRA, MPC1, GPC3, VEGFA, ADH1B, NAT1, TPP1, KANK1, ZMYM6, ATP5F1B, CDKN2C, NAV2, TNS3, CPM, SPON1, SNRPA1,
IL17RC, TXNIP, IGF1R, FABP1, DLD, RPL37A, C1QA, HK2, EGFL7, BCAT1, ETV5, FGF13, COL4A2, ATF3, LBH, CAV1, P4HTM, LRRC17, FGFR3, TNS1, TENT5C, CD36, PDGFD, MAGEA3, STK17B,
SPRR2B, AHNAK2, ADAM10, NNMT, TGFBR2, IGLL1, MYBL2, VCAM1, BEX4, GAA, NAA35, ACSM3, PDLIM5, FH, TUBB2A, RBPMS, MT1M, TPSAB1, CCL20, MDK, MARCHF6, SPARC, WDTC1, SEL1L3, EIF5B,
ISG20, TMEM45A, NAA15, FEZ2, VDAC3, CIAO3, TXNDC9, COLEC12, SCGB2A1, RIOX2, DDIT3, PRKCB, PDGFC, RHOB, CFD, ZNF22, AK2, TP53I3, KYNU, LTF, MRPS35, BCL2A1, PARP2, H2BC12, S100A9,
TFRC, CHCHD3, MT1X, PFKFB3, EMX2, SLPI, FBXL12, TSPAN4, HGF, RPS6KA1, RFX5, JMJD6, ALDH3A1, RFTN1, ENPP1, ENAH, EIF5A, ZNF467, TGFBI, SRPK2, PRELP, CCN1, TRIB3, DNM1L, GSN,
SKAP2, NFIB, PA2G4, RCAN1, S100A8, LTBP2, CALML4, MET, STX1A, SAR1A, SYNM, PHACTR2, KRT7, STK10, CSTA, LUM, ARL6IP1, ACAT1, IGHD, SPRR1A, TMSB15A, MAGEA6, BNIP3, DDX10, SCARB1,
TBCB, ABLIM1, TIMP2, MVP, FAM162A, ANXA5, PCDH17, TIMP3, WEE1, KCNMA1, ZNF117, PSCA, MAGED2, NR2F1, PWP1, PLXNA1, IFRD1, COL2A1, ATP6V0E1, GUCY1A1, PPP2R5E, CYCS, ITGA3, PLEC, ASRGL1,
SERINC5, SAP30, ACSL1, AIFM1, ME1, PDHA1, FOXD1, SGCE, PTPRD, UFD1, FASN, CCNA1, CALM1, SRD5A1, HERPUD1, ST6GALNAC2, ATP9A, CASP2, CDC6, KHDRBS3, EPHA2, ITM2C, CTSH, RNF167, SCD,
SEZ6L2, GALC, RTN2, GPM6B, LRRFIP1, SPRR1B, ADD3, AMIGO2, SREBF1, SERPINE2, PDE8A, MARCKS, KRT20, BIK, NFIL3, EREG, CRABP2, EEF1A2, CEBPG, OLFM4, SDF2L1, TKT, DENND5A, COL4A1, ZSCAN18,
SLC5A6, HOXC10, TIMM17B, IGSF1, ETNPPL, DLAT, FN1, TNFAIP3, ELANE, GOT1, BGN, WSB1, BCHE, WNT5B, TFPI, NANS, UBE3C, TLR4, CLTB, PI4KA, WSB2, IFI27, CA2, MAPKAPK3, ADGRG6,
KRT6A, MYL9, CRISPLD2, ACAA1, CHI3L1, RPS4Y1, HSPA2, GPX3, DOP1B, H4C11, CA12
